Organism: Homo sapiens
Source: Harmonizome dataset Carcinogenome Chemical Perturbation Carcinogenicity Signatures
Set type: small molecule perturbation
Association: gene-small molecule perturbation associations by differential expression of gene following small molecule perturbation
Measurement: gene expression by L1000 assay

Increased expression (8):
- DNAJB2 (DnaJ heat shock protein family (Hsp40) member B2)
- ZNF318 (zinc finger protein 318)
- CCNF (cyclin F)
- KIF5C (kinesin family member 5C)
- TBX2 (T-box transcription factor 2)
- ACAA1 (acetyl-CoA acyltransferase 1)
- PMPCA (peptidase, mitochondrial processing subunit alpha)
- HDHD3 (haloacid dehalogenase like hydrolase domain containing 3)

Decreased expression (10):
- PCNA (proliferating cell nuclear antigen)
- ITFG1 (integrin alpha FG-GAP repeat containing 1)
- SLC25A46 (solute carrier family 25 member 46)
- TENT4A (terminal nucleotidyltransferase 4A)
- ACOT9 (acyl-CoA thioesterase 9)
- GDF15 (growth differentiation factor 15)
- LSM5 (LSM5 homolog, U6 small nuclear RNA and mRNA degradation associated)
- ITPA (inosine triphosphatase)
- SNRPB2 (small nuclear ribonucleoprotein polypeptide B2)
- TIMP1 (TIMP metallopeptidase inhibitor 1)

Gene set: CRCGN015_MCF10A.WT.HP_24H:L17
2,3-dibromo-1-propanol 33.6 um perturbation at 24 h in MCF10A.WT.HP (Carcinogenome)
